CPC014 HT29 6H-hy-10159-10.0
Homo sapiens, Enrichr library LINCS L1000 Chem Pert

Set type: genes differentially expressed after treatment with a drug or compound
Resource: https://clue.io/

Up-regulated or higher (68):
- AAGAB (alpha and gamma adaptin binding protein)
- ACOX1 (acyl-CoA oxidase 1)
- ADCY9 (adenylate cyclase 9)
- ADH5 (alcohol dehydrogenase 5 (class III), chi polypeptide)
- AGFG2 (ArfGAP with FG repeats 2)
- ANXA2P1 (annexin A2 pseudogene 1)
- ANXA2P2 (annexin A2 pseudogene 2)
- ARID4B (AT-rich interaction domain 4B)
- ASRGL1 (asparaginase and isoaspartyl peptidase 1)
- C5 (complement C5)
- CACNB2 (calcium voltage-gated channel auxiliary subunit beta 2)
- CASKIN2 (CASK interacting protein 2)
- CBLL1 (Cbl proto-oncogene like 1)
- CCDC144A (coiled-coil domain containing 144A)
- CCL25 (C-C motif chemokine ligand 25)
- CD40 (CD40 molecule)
- CEP97 (centrosomal protein 97)
- CHKB (choline kinase beta)
- COL4A3 (collagen type IV alpha 3 chain)
- CRB1 (crumbs cell polarity complex component 1)
- CRTC3 (CREB regulated transcription coactivator 3)
- CRY2 (cryptochrome circadian regulator 2)
- CRYZ (crystallin zeta)
- DLGAP2 (DLG associated protein 2)
- DYNC1LI2 (dynein cytoplasmic 1 light intermediate chain 2)
- EBP (EBP cholestenol delta-isomerase)
- EDA2R (ectodysplasin A2 receptor)
- EIF3A (eukaryotic translation initiation factor 3 subunit A)
- ELAVL1 (ELAV like RNA binding protein 1)
- ENSA (endosulfine alpha)
- EPN2 (epsin 2)
- ERLIN1 (ER lipid raft associated 1)
- GADD45A (growth arrest and DNA damage inducible alpha)
- GFPT1 (glutamine--fructose-6-phosphate transaminase 1)
- GRID2 (glutamate ionotropic receptor delta type subunit 2)
- JUN (Jun proto-oncogene, AP-1 transcription factor subunit)
- MNAT1 (MNAT1 component of CDK activating kinase)
- MSX1 (msh homeobox 1)
- NALF2 (NALCN channel auxiliary factor 2)
- NPEPL1 (aminopeptidase like 1)
- NQO2 (N-ribosyldihydronicotinamide:quinone dehydrogenase 2)
- OGFRL1 (opioid growth factor receptor like 1)
- OXA1L (OXA1L mitochondrial inner membrane insertase)
- PKLR (pyruvate kinase L/R)
- PLS1 (plastin 1)
- PLXDC1 (plexin domain containing 1)
- PLXNA1 (plexin A1)
- PODXL (podocalyxin like)
- PPP2R5D (protein phosphatase 2 regulatory subunit B'delta)
- PRX (periaxin)
- PTK2B (protein tyrosine kinase 2 beta)
- RFPL2 (ret finger protein like 2)
- RFX1 (regulatory factor X1)
- RGS5 (regulator of G protein signaling 5)
- RNASEH2A (ribonuclease H2 subunit A)
- RPL31 (ribosomal protein L31)
- SERPINB13 (serpin family B member 13)
- SIKE1 (suppressor of IKBKE 1)
- SLC22A1 (solute carrier family 22 member 1)
- SLC3A2 (solute carrier family 3 member 2)
- SNCA (synuclein alpha)
- SOD2 (superoxide dismutase 2)
- SOX11 (SRY-box transcription factor 11)
- SPATA6 (spermatogenesis associated 6)
- TM4SF1 (transmembrane 4 L six family member 1)
- TRIM13 (tripartite motif containing 13)
- WNT7A (Wnt family member 7A)
- WSB2 (WD repeat and SOCS box containing 2)

Down-regulated or lower (35):
ALDH3A2 ALX3 ATP2B1 ATP5F1D AURKA BAHCC1 BCLAF1 C6orf47 CA4 CCL5 DDIT4 DEPDC5 DHRS9 DPP6 EDA EED EHMT1 FAM149B1 FAM153A GABRE GART GDPD5 GFPT2 HDAC6 HLA-DRA
HTATSF1 JPT2 LOC1720 LPGAT1 MRPL19 NOS3 PRAF2 SESN1 SH3BP5 SMNDC1
